# A549 AMISULPRIDE 10NM 24H

Organism: Homo sapiens
Source: Enrichr library Sciplex Drug Perturbation Signatures 2025
Set type: genes differentially expressed after treatment with a drug or compound
Resource: https://jaspar.elixir.no/

Up-regulated or higher (499):
RPL30, DPP7, SBNO1, RFX7, NCS1, RPL29, CREM, PDE4B, FBXL20, STAU1, PRKCI, RABL6, HSP90AA1, NEK7, POLR2L, SAPCD2, TFCP2, COTL1, MCPH1, ABCB8, RPS16, CENPF, GLI2, BPTF, TBC1D5,
NSD2, IQGAP1, ITFG1, MINDY3, RPS23, TSPAN5, THOC7, CATSPERB, TSPAN9, TXN2, MAP2K2, PPP1R12A, SFXN2, FAM120A, LRIG1, CYTH3, LRCH3, CPNE4, TAX1BP1, MED14, KIF5B, HERC4, VPS13B, INPP5A, TKT,
RPL19, DLG1, HECTD1, BDP1, MYO5A, PTPRM, ALDH3A1, MIDEAS, HS2ST1, MSH3, FBN2, TYW5, USP15, CEACAM6, CREBBP, USP8, GULP1, UBE2I, SET, TAF3, SEC61A1, RBFOX3, RPLP2, STXBP1, RBL1,
RIC8B, ECH1, NRCAM, DCTN4, ACOX1, ATXN7L1, CCT8, IRS2, WDHD1, ADAM17, SYMPK, ZNF75A, DGKG, PRPF40A, TRPC1, ARF1, ANO10, NR1H2, NFATC3, NOPCHAP1, PRELID2, KTN1, LLGL2, CALD1, MPG,
LUZP1, EPB41L1, MTR, DPH6, NUP62, UBA2, KLF5, CALM2, H3-3B, NRIP1, PSMB6, PFKP, ZZZ3, COX7A2, NUP35, ZBTB1, METTL15, PCSK6, ASAP2, HSP90B1, CRTC1, HUWE1, PLEKHB2, PTMS, PBX3,
NOP56, MRTFB, LATS1, ARL6IP5, GPHN, ASXL2, PKM, MCM10, GNB1, EPHX1, DAG1, ABCF2, WDR54, UBAP2, FLNB, CTSD, ANAPC7, HACD2, WASF2, XPR1, GPS1, AIFM1, HDAC2, WDR70, EMC10,
ARHGAP11B, SZRD1, CALR, RPL39, BABAM2, KDM2A, GABRB3, CEMIP2, CHCHD3, ZNF644, JKAMP, DHX15, EFNA5, BNIP3L, IGF2BP1, SLC39A6, PRR12, HSPH1, MAP4K5, NKTR, HACD3, HJURP, AGPS, SSR4, EMSY,
SEMA3A, IARS2, RNF169, KMT2E, MTCL1, ZNF148, RPS6, MIB1, XPO7, ACTR1A, ZBED5, TTC27, APTX, PIEZO2, BICRAL, CPLX2, YIPF4, ZNF800, RPS12, PDE10A, S100A6, SKA2, CHD9, EPB41L4A, BRI3BP,
RARS1, SNX29, DENND5B, HPCAL1, MED13L, MBTD1, HDAC4, RPS29, KRT19, ROCK2, DHFR, ZFR, RPS3, GOSR1, ANKRD11, KDELR2, CAPNS1, CAMKK2, BSG, CCNY, MRPL12, PHLPP1, CSE1L, ID1, NBDY,
TGOLN2, MAPK1IP1L, PHGDH, THRB, SPATS2L, CEMIP, PDE7B, ZC3HAV1, NSMCE1, NAA25, YWHAE, RUVBL2, ITGB1, PPM1D, MDH2, RPLP1, CLASP2, EIF3B, HSPD1, SPATA6, RREB1, TSEN2, CAVIN1, MORC4, MGST1,
SEC14L1, TPR, NAA35, SIL1, ATG10, POLR2E, MBD4, MKI67, PTBP2, OSBPL3, FBXO21, CYP4F11, KMT2A, COMMD10, DIAPH1, TNKS, TUBD1, C2CD3, FBXO16, SREBF1, ITCH, ZFHX3, CHST15, ORC4, MAP3K2,
STAT6, NCKAP5, MMS22L, ACACA, AGO3, MTHFD1, SLC12A2, COX6A1, RSF1, KRT18, FBXO17, LIMS1, SMC1A, PARD3, NLN, MCFD2, ALDH3A2, BTBD2, IPO9, NUDC, TMOD3, APLP2, MLLT3, WWTR1, PHF14,
ATG7, ARB2A, PLEC, MICU1, SCAF8, ECE1, CAMSAP2, SHOC2, COL4A2, CSPP1, KANSL1, MRPS11, NHLRC2, CHCHD10, USP3, PLD5, SEC62, HFE, FHIP2A, FBL, RBSN, GNPDA1, CMIP, SNRPA, EZH1,
SNX3, RPL18, RPL28, PARD6B, LSG1, PTGES2, KPNB1, PPP2R5E, FNBP4, PRKDC, EPN2, ERBB2, PKN1, FUT8, OPA3, DLG5, BRCA1, ZNF518A, HPRT1, PDSS1, NUCKS1, ATP5MJ, ZRANB3, FTH1, MCM4,
MAPKAP1, HNRNPR, ACTN4, NEMF, AHCTF1, MOB1A, TMCO1, HDHD3, SPOP, NAGLU, TOR1AIP2, SSH2, GPX2, RPN2, SCFD2, ATP5F1E, CLNS1A, MIA2, RPS2, PDCD7, S100A10, GCLC, EIF2AK2, SOCS4, TMEM161B,
ATRX, USP9X, FAM168B, UBE2G1, KIF18B, TEAD1, EPRS1, HMGB1, LGR4, PIGN, ZNRF3, DDX56, EIF4B, KRT8, ETV4, FTL, IGF1R, DNAJC22, SCLT1, HYOU1, P3H4, ROBO1, ACTR2, DIAPH3, CEP85,
UQCRC2, VKORC1L1, WWC1, ARL6IP1, UBE2E2, NUDT19, EXOC4, SNF8, BRMS1L, USP14, PRRC2C, WAC, SEPTIN9, KDM5A, VAC14, ACOD1, TOP2A, RPL13A, SNRPB, C2CD5, PHB2, ASPM, CNOT10, TMSB10, CDC73,
YWHAB, LRIF1, CLTC, DUSP16, RRBP1, SLC3A2, DCBLD2, SMYD3, PPP3CA, DUS2, ARHGEF39, CBX5, CASD1, BTBD3, CCT3, CCDC80, HIBADH, MYO5C, RBM15, MARK3, CCNJL, FLII, CTBP2, ACTG1, RAD51B,
HSP90AB1, TSKU, FLNA, RDX, PIGL, CHD7, ATAD2, RAB10, BANP, SAMD1, AUP1, MAP3K5, PDIA6, RPL26, RBMX, PDS5A, HNRNPA2B1, CDKAL1, CD63, ST3GAL3, NXN, UCHL5, TRIM25, STAT4, PCGF2,
SLC4A2, OSMR, ELMO1, TMBIM6, SND1, DOP1A, AKR1C3, MBTPS1, VCL, YLPM1, PHB1, ARPC5, SPTLC2, PRKAR2A, PTPN11, MAZ, AGPAT3, NFX1, PABPC1, NUMBL, BICD1, ANXA4, SPTBN1, ZBTB7A

Down-regulated or lower (498):
ABCC2, ABCC3, ABHD3, ACYP2, ADAM10, AFF1, AFF4, AGAP1, AKAP12, AKR1B10, AKR1C1, AKT3, ALDH1A1, AMIGO2, ANKIB1, ANKRD12, ANKRD26, ANKRD44, ANTXR1, ANXA2, AOPEP, AP1G1, AP2S1, APP, APPBP2,
ARFGEF2, ARHGAP12, ARHGAP26, ARHGAP32, ARHGAP5, ARHGEF28, ARL15, ARMC9, ASH1L, ASPSCR1, ATP6AP1, ATP8B1, ATXN1, ATXN10, AUH, AUTS2, BAIAP2L1, BCAS1, BCAS3, BCL2L1, BCL9L, BIRC6, BLVRB, BMPR1A, BMPR1B,
BNIP2, BRAF, BRF1, BTBD1, BTBD9, BUD23, C1D, C1RL, C5, CA12, CABIN1, CACNA1D, CALU, CAMK1D, CCDC88A, CCDC91, CD2AP, CD44, CDK17, CDK19, CDR2, CDYL, CEBPZ, CELF1, CENPB,
CEP350, CERS6, CFH, CFLAR, CHD6, CHMP4B, CLMN, CNKSR2, CNKSR3, CNOT4, CNTN1, CNTNAP3B, COPA, COX8A, CPEB4, CRADD, CRLF3, CSGALNACT1, CSNK1A1, CSNK1D, CST3, CSTPP1, CTTNBP2NL, CUL3, CUX1,
CXADR, CYP24A1, DCAF1, DCAF10, DCAF6, DCAF7, DCP1A, DENND11, DENND1A, DENND4A, DGKH, DGLUCY, DHRS3, DHX36, DNAAF9, DNAJC1, DNMT3A, DOCK8, DOCK9, DOP1B, DPY19L3, DPYSL2, DRC8, DSG2, DST,
DSTYK, DYNC1H1, DYRK1A, EEIG1, EFL1, EGFR, EIF2B3, ELF2, ELF3, EML4, ENSA, EPB41L5, EPC2, EPS8, ERC2, ERRFI1, ESCO1, ESF1, ETFA, EXOC6B, EZR, FAF1, FAF2, FAM107B, FAM114A1,
FAM168A, FAM177A1, FAM222B, FAM234A, FANCC, FER, FGB, FGL1, FHIT, FHL2, FMNL2, FN1, FNBP1, FNDC3A, FNDC3B, FOXO3, FOXP1, FRMD4A, FRMD5, FRS2, GBE1, GCC2, GDNF, GFPT1, GLIS3,
GNE, GOLGA4, GOLGB1, GPCPD1, GPRC5A, GRAMD1A, GRAMD1B, GRB14, GRIN2D, GSR, GTF2H1, HIP1, HIPK2, HIVEP2, HP1BP3, HSPA9, INTS2, INTS4, INVS, ITGA3, ITPR2, ITSN1, ITSN2, IWS1, JARID2,
JPT1, KANK1, KCNT2, KCTD9, KDM3A, KIAA0319, KIF13A, KIF13B, KPNA6, KYNU, LACTB2, LAMC1, LARP1B, LDLR, LGALS12, LIMCH1, LMTK2, LONP2, LPGAT1, LPP, LRMDA, LRRFIP2, LRRK1, LTBP1, LTBR,
LUC7L, MAML2, MAP1B, MAP3K14, MAP3K20, MAP3K9, MAP7, MAST2, MAVS, MCU, MDM2, MED29, METTL16, MFF, MFSD11, MGAT5, MISP, MKLN1, MLPH, MON2, MPV17, MRPL48, MSI2, MSRB3, MUC5B,
MVP, MYO15B, MYO1E, MYO9A, MYOF, N4BP2L2, NAP1L4, NCEH1, NCOR1, NEDD4, NEIL3, NETO2, NFAT5, NINL, NQO1, NR3C1, NR4A1, NRG1, NRP1, NUAK2, NUMB, NUP107, OPHN1, OSBPL9, OSGIN2,
OXSR1, P4HB, PAK4, PAPOLA, PAPPA, PAQR5, PARD3B, PARN, PATJ, PBRM1, PCBD2, PCDHB16, PCED1B, PCMTD1, PCNX2, PDE7A, PDE8A, PDIA5, PDLIM5, PDSS2, PELI2, PFN1, PGAP1, PGAP2, PHC3,
PHKB, PICALM, PIK3C2A, PIN4, PLAUR, PLCB1, PLCXD3, PM20D1, PMEPA1, PNISR, POC1B, POLR2A, POM121, POTEF, PPFIBP1, PPP2R5A, PPP2R5C, PPP4R3A, PRC1, PRKCSH, PRKD2, PRPF3, PRPF38B, PRPF8, PSME4,
PTER, PTGR1, PTGS2, PTPRA, PTPRF, PTPRK, R3HDM1, R3HDM2, RAB11FIP3, RAB35, RABEPK, RACK1, RALGPS2, RAP1GAP2, RAPH1, RARB, RBFOX2, RBM3, RBM39, RBM6, RDH10, RECQL, REEP5, REV3L, RHPN2,
RNF111, RNF115, RNF149, RNF19A, RPL15, RPL23, RPL7L1, RPL8, RPS19, SAMD4B, SCAPER, SCD, SEC11A, SEC31A, SEPTIN10, SEPTIN6, SERPINE1, SETD2, SETD5, SETD7, SEZ6L2, SFXN5, SGCE, SGO1, SH3KBP1,
SHANK2, SHLD1, SHTN1, SIPA1L3, SLC12A6, SLC25A16, SLC35F3, SLC38A9, SLC39A11, SLC6A6, SLC7A11, SMAD3, SMAD5, SNAP25, SNRNP70, SNTB2, SNX13, SNX9, SPAG9, SPATS2, SPG11, SPIDR, SQSTM1, SRBD1, SREBF2,
SRSF4, STAT3, STIL, STOM, STRN, STRN3, SUPT5H, SVIL, SYNJ2, SYT1, TACC1, TANK, TAOK1, TBC1D14, TBK1, TBL1X, TBX18, TCF12, TCP11L1, TENT2, TENT4B, TFPI, TGFB2, THADA, THSD4,
TLE1, TLK2, TM4SF1, TMCC1, TMED10, TMEM135, TMEM41B, TMTC2, TNKS2, TNRC18, TNRC6B, TNS3, TOM1L1, TOM1L2, TOP3A, TP63, TPGS1, TPGS2, TPM4, TRA2A, TRAM1, TRIM24, TRIM37, TRIO, TSC22D1,
TSC22D2, TTC19, TTC28, TULP4, TXNRD1, UBA1, UBA6, UBB, UBE2D2, UBE2K, UBE2R2, UBE4A, UBE4B, UBL4A, UBR2, UGGT2, ULK4, UMPS, USP22, USP32, USP34, USP36, USP4, USP40, USP6NL,
VAPA, VIM, VMP1, VPS13A, VPS13D, VPS35, VPS53, VRK3, VSIG10, WDR43, WIPF1, WIPI1, WRN, WSB1, WWP2, YAP1, ZBTB38, ZFAND3, ZFAND6, ZKSCAN1, ZMYM2, ZNF367, ZXDC
